Gene set: AA-48-XT80_10uM
Species: Homo sapiens
Database: Harmonizome dataset NIBR DRUG-seq U2OS MoA Box Gene Expression Profiles
Description: Dose=10uM, [3-Chloro-5-(1-propyl-1H-benzoimidazol-2-yl)-pyridin-2-yl]-(4-methoxy-phenyl)-amine (Novartis, 25099887)
Link: https://pubchem.ncbi.nlm.nih.gov/compound/25099887
Set type: drug perturbation
Association: gene-drug perturbation associations by differential expression of gene following drug perturbation
Measurement: gene expression by RNA-seq

Increased expression (2):
FHL2, GNAS

Decreased expression (3):
RPL32 PRDX1 TAGLN
